RBBP9
Homo sapiens, Harmonizome dataset CM4AI KOLF21J CRISPRi Gene Perturbation Atlas

retinoblastoma binding protein 9. The protein encoded by this gene is a retinoblastoma binding protein that may play a role in the regulation of cell proliferation and differentiation. Two alternatively spliced transcript variants of this gene with identical predicted protein products have been reported, one of which is a nonsense-mediated decay candidate. [provided by RefSeq, Jul 2008] (NCBI Entrez Gene Database, 10741)

Set type: gene perturbation
Association: gene-gene perturbation associations by differential expression of gene A following perturbation of gene B
Measurement: gene expression by RNA-seq

Increased expression (269):
C7orf78 ATP4B FAM228A BCO2 OOSP1 KCNJ9 TMEM139 LCN15 GABRA1 CCDC63 CLEC19A RUFY4 TTBK1 APOH CYP2A13 TFEB TNN ALG10B GET4 PHF24 GPAT3 NAT16 SMIM31 ERVV-2 HES2
NWD1 IFI6 SLC24A4 GSTZ1 EGFL6 PDE6C TMPRSS11D PLIN4 CD160 MGAM2 ABHD16B NAA11 ATOH1 ZNF503 TAS2R19 RGPD1 OR52H1 CELF6 CD1D ANKRD22 NR1H4 MYO7B NPAP1 NOD2 TBX18
ASB12 USP50 ASB10 SENP3 NEU4 F7 GABRA4 MYOM3 TNIP3 GDNF GFAP MYBPC1 MEIKIN KHDC3L HBA1 MRPL53 SSTR1 LCN12 C9orf152 SLC22A13 TRPV5 LY6S CCDC9B SELP HBG1
PNLIPRP3 MYH1 SPEM1 SMLR1 C20orf202 APOBEC3H MYZAP C1QTNF9B TMEM275 TCIM C1orf232 SMIM45 MINDY4B IHO1 TAFA1 ELOA2 CFAP157 RTL5 JAML CCN5 DEPP1 TMPRSS7 MYEOV CFAP99 C1orf87
GDA FOXD1 ZNF436 TMEM229A FPR1 RAET1E P2RY6 P2RY2 TAS2R3 CLEC3A OR8D4 FCMR GPR37L1 RNF183 ARHGAP15 SAMD11 RGS21 C1QTNF4 TBX5 TAF9B C10orf67 CATSPERD PLVAP SULT6B1 S100Z
GH1 NPAS4 RNF222 FGF17 CLCA1 APOL6 TMEM86A CD86 C2CD4B MAPK8IP2 KCNH3 RGPD5 TGM7 MUC17 ISLR C8orf89 GGN HUS1B ABCA13 NPBWR1 BTNL9 KLF2 IL21R LCNL1 C18orf63
ERICH3 KAZALD1 RSAD2 TBC1D10C SLC6A17 TDRD15 CHRFAM7A SPRN TOPAZ1 OR52N2 DNAJB13 BATF2 NLRP5 DDX53 MYL7 CYP4A22 XAGE3 GAS2L2 PMP2 ABCA4 SGCA ORM2 MPP4 DKK1 MYO1A
CPLX4 GOLGA8J EVI2A LRRN4 RPEL1 AIPL1 CHRNB2 TPPP2 ERAP2 VPREB3 ANKRD30B G6PC2 TEX11 NRGN TWIST1 HRG FGF9 PRSS22 LSMEM1 SLC4A1 PCDHGA11 GCK ZFP90 POLI LRRC55
PNMA8B SP140L ZNF70 CCDC92 PIK3IP1 FAM217B DOK6 NMBR ARMCX6 HCK CANT1 SELENOO DUS4L KCNQ1 CBLL1 PARD6G ANKS1B ABHD12 PDGFRA ZC3H11C MOCOS TIMM50 RELCH LEKR1 PPM1F
MARK2 CEP68 KLF10 NUP188 LEP RING1 PLAC9 SERINC5 ANXA7 STK11 FOXK2 POLR3K MED16 TBC1D4 TTC6 BRD3 SULF1 HERC2 CDCA3 RHOD ALG13 BEND6 KIF16B COX11 KYAT1
KANK1 FBXO7 SH3YL1 ESF1 MREG CCDC102B KBTBD3 CREBRF CCDC138 CRABP2 GAP43 CYRIB BOLA1 C1orf174 GPX8 RCN3 DCAF7 DIRAS1 CLASP1

Decreased expression (136):
- CYP3A7 (cytochrome P450 family 3 subfamily A member 7)
- PAQR7 (progestin and adipoQ receptor family member 7)
- FDXACB1 (ferredoxin-fold anticodon binding domain containing 1)
- UNC5CL (unc-5 family C-terminal like)
- KLHL10 (kelch like family member 10)
- SERPIND1 (serpin family D member 1)
- HEPHL1 (hephaestin like 1)
- GUCY2D (guanylate cyclase 2D, retinal)
- OPRL1 (opioid related nociceptin receptor 1)
- BAIAP3 (BAI1 associated protein 3)
- PCDHGB7 (protocadherin gamma subfamily B, 7)
- UCP3 (uncoupling protein 3)
- SERPINE3 (serpin family E member 3)
- POF1B (POF1B actin binding protein)
- ABHD1 (abhydrolase domain containing 1)
- AK1 (adenylate kinase 1)
- KISS1R (KISS1 receptor)
- CDCP2 (CUB domain containing protein 2)
- DDX55 (DEAD-box helicase 55)
- INPP5J (inositol polyphosphate-5-phosphatase J)
- ACADL (acyl-CoA dehydrogenase long chain)
- ZNF311 (zinc finger protein 311)
- CHTF8 (chromosome transmission fidelity factor 8)
- ST8SIA4 (ST8 alpha-N-acetyl-neuraminide alpha-2,8-sialyltransferase 4)
- SLC10A4 (solute carrier family 10 member 4)
- CFAP54 (cilia and flagella associated protein 54)
- RAD51AP2 (RAD51 associated protein 2)
- SMIM20 (small integral membrane protein 20)
- CALR3 (calreticulin 3)
- TLE2 (TLE family member 2, transcriptional corepressor)
- BMX (BMX non-receptor tyrosine kinase)
- CPXM1 (carboxypeptidase X, M14 family member 1)
- CTSO (cathepsin O)
- GLIPR1L2 (GLIPR1 like 2)
- CLUL1 (clusterin like 1)
- IL1R1 (interleukin 1 receptor type 1)
- DYNLT2 (dynein light chain Tctex-type 2)
- FPR3 (formyl peptide receptor 3)
- LOC124902436 (talanin)
- TTC29 (tetratricopeptide repeat domain 29)
- SOX6 (SRY-box transcription factor 6)
- LAIR1 (leukocyte associated immunoglobulin like receptor 1)
- ABCC9 (ATP binding cassette subfamily C member 9)
- CREG2 (cellular repressor of E1A stimulated genes 2)
- UPK3A (uroplakin 3A)
- NDRG1 (N-myc downstream regulated 1)
- HSD17B1 (hydroxysteroid 17-beta dehydrogenase 1)
- OVGP1 (oviductal glycoprotein 1)
- DIO1 (iodothyronine deiodinase 1)
- GCN1 (GCN1 activator of EIF2AK4)
- MAFF (MAF bZIP transcription factor F)
- BEX1 (brain expressed X-linked 1)
- FIGNL1 (fidgetin like 1)
- FAM169A (family with sequence similarity 169 member A)
- GALR1 (galanin receptor 1)
- SPDYE18 (speedy/RINGO cell cycle regulator family member E18)
- PLEKHO2 (pleckstrin homology domain containing O2)
- UNC5D (unc-5 netrin receptor D)
- WNT5A (Wnt family member 5A)
- MACF1 (microtubule actin crosslinking factor 1)
- RPL9 (ribosomal protein L9)
- DENND5A (DENN domain containing 5A)
- PIWIL2 (piwi like RNA-mediated gene silencing 2)
- SPAG4 (sperm associated antigen 4)
- PHF10 (PHD finger protein 10)
- FMN2 (formin 2)
- MYO1E (myosin IE)
- ARPC1B (actin related protein 2/3 complex subunit 1B)
- ZNF212 (zinc finger protein 212)
- ANGPT2 (angiopoietin 2)
- COX20 (cytochrome c oxidase assembly factor COX20)
- H1-2 (H1.2 linker histone, cluster member)
- RAP1A (RAP1A, member of RAS oncogene family)
- RBM27 (RNA binding motif protein 27)
- WRAP73 (WD repeat containing, antisense to TP73)
- PPP2R3C (protein phosphatase 2 regulatory subunit B''gamma)
- PA2G4 (proliferation-associated 2G4)
- IRF1 (interferon regulatory factor 1)
- ZNF75A (zinc finger protein 75A)
- MEI4 (meiotic double-stranded break formation protein 4)
- FEZF1 (FEZ family zinc finger 1)
- EDNRB (endothelin receptor type B)
- CRYBG3 (crystallin beta-gamma domain containing 3)
- SEPTIN10 (septin 10)
- ERCC8 (ERCC excision repair 8, CSA ubiquitin ligase complex subunit)
- C8orf33 (chromosome 8 open reading frame 33)
- MFN2 (mitofusin 2)
- MARCHF1 (membrane associated ring-CH-type finger 1)
- MCRIP1 (MAPK regulated corepressor interacting protein 1)
- CNRIP1 (cannabinoid receptor interacting protein 1)
- ELMO1 (engulfment and cell motility 1)
- MED30 (mediator complex subunit 30)
- CERCAM (cerebral endothelial cell adhesion molecule)
- REL (REL proto-oncogene, NF-kB subunit)
- CXCL12 (C-X-C motif chemokine ligand 12)
- FAM184B (family with sequence similarity 184 member B)
- ZNF597 (zinc finger protein 597)
- ARC (activity regulated cytoskeleton associated protein)
- PDE4A (phosphodiesterase 4A)
- ICAM5 (intercellular adhesion molecule 5)
- UTP6 (UTP6 small subunit processome component)
- TMCO4 (transmembrane and coiled-coil domains 4)
- ADAMTS17 (ADAM metallopeptidase with thrombospondin type 1 motif 17)
- FAXC (failed axon connections homolog, metaxin like GST domain containing)
- THOC6 (THO complex subunit 6)
- KIF24 (kinesin family member 24)
- KMT5B (lysine methyltransferase 5B)
- CPN1 (carboxypeptidase N subunit 1)
- NRBP2 (nuclear receptor binding protein 2)
- RASGRP1 (RAS guanyl releasing protein 1)
- GLG1 (golgi glycoprotein 1)
- SOCS2 (suppressor of cytokine signaling 2)
- SYNPO2L (synaptopodin 2 like)
- NCBP2 (nuclear cap binding protein subunit 2)
- GAS7 (growth arrest specific 7)
- SRRM5 (serine/arginine repetitive matrix 5)
- CEBPZ (CCAAT enhancer binding protein zeta)
- LCORL (ligand dependent nuclear receptor corepressor like)
- LRP3 (LDL receptor related protein 3)
- GRSF1 (G-rich RNA sequence binding factor 1)
- PRKCG (protein kinase C gamma)
- GOLGA4 (golgin A4)
- NRBF2 (nuclear receptor binding factor 2)
- RETSAT (retinol saturase)
- AHCYL1 (adenosylhomocysteinase like 1)
- BAIAP2L1 (BAR/IMD domain containing adaptor protein 2 like 1)
- HARS1 (histidyl-tRNA synthetase 1)
- RASGRF2 (Ras protein specific guanine nucleotide releasing factor 2)
- TRIM28 (tripartite motif containing 28)
- MAPK6 (mitogen-activated protein kinase 6)
- ELOB (elongin B)
- FKBP11 (FKBP prolyl isomerase 11)
- ERCC3 (ERCC excision repair 3, TFIIH core complex helicase subunit)
- GID4 (GID complex subunit 4 homolog)
- SORBS1 (sorbin and SH3 domain containing 1)
- KMT2D (lysine methyltransferase 2D)
